Gene set: Elagolix sodium_NCI-H596
Species: Homo sapiens
Database: Harmonizome dataset Tahoe Therapeutics Tahoe 100M Perturbation Atlas
Description: Elagolix sodium perturbation in NCI-H596 cell line (Tahoe Therapeutics)
Set type: drug perturbation
Association: gene-drug perturbation associations by differential expression of gene following drug perturbation
Measurement: gene expression by RNA-seq

Increased expression (100):
EGFR, IMMP2L, PDE4D, PDE10A, CSNK1A1, CDH11, IGFBP3, MAML3, MAGI2, GDA, SPOCK1, EXT1, TMEM131, RBM39, PRRC2C, GPC6, CRIM1, ANKRD12, ERO1A, EFNA5, FMN1, GOLGA4, NR6A1, CDH13, BMPR2,
FMNL2, FNDC3B, ASPH, USP34, PRELID2, SBF2, ITGB1, HNRNPU, DOCK4, ATP2B1, AGAP1, ANKHD1, MT2A, TENM3, ASH1L, B2M, FAT1, NAP1L1, UBE2E2, RPL37, EXOC6B, TRIO, MGAT5, SMYD3, GBE1,
PSME4, THSD4, OSBPL10, TEAD1, RPS12, LOC112694756, AKT3, ADAMTS6, NCOR1, SERPINE1, MACF1, EZR, CDK13, AKAP12, SDK1, SET, HP1BP3, CUX1, SH3KBP1, CTNNA1, AGO2, JMJD1C, NFAT5, NLGN1, NF1,
CTTN, DSCAM, RPS19, ENO1, COL6A3, ZNF638, ADGRB3, GSK3B, BACE2, SSBP2, DPP10, TAS2R14, HSP90AB1, FHIT, ERC1, RPL35A, IGF2BP2, FTL, AHNAK, VCL, TBC1D22A, PTGES2, FAM107B, RPLP1, SRRM2

Decreased expression (100):
- GAPDH (glyceraldehyde-3-phosphate dehydrogenase)
- UBC (ubiquitin C)
- PTMA (prothymosin alpha)
- VIM (vimentin)
- SLC2A3 (solute carrier family 2 member 3)
- RTN4 (reticulon 4)
- PARD3 (par-3 family cell polarity regulator)
- HSPA5 (heat shock protein family A (Hsp70) member 5)
- RLF (RLF zinc finger)
- TMSB10 (thymosin beta 10)
- CCNI (cyclin I)
- ADAM10 (ADAM metallopeptidase domain 10)
- NRG3 (neuregulin 3)
- LDHA (lactate dehydrogenase A)
- ZBTB20 (zinc finger and BTB domain containing 20)
- CD44 (CD44 molecule (IN blood group))
- RPL23 (ribosomal protein L23)
- PSD3 (pleckstrin and Sec7 domain containing 3)
- NUP58 (nucleoporin 58)
- ACTN4 (actinin alpha 4)
- ANXA2 (annexin A2)
- HMGA2 (high mobility group AT-hook 2)
- ALCAM (activated leukocyte cell adhesion molecule)
- CANX (calnexin)
- RAD51B (RAD51 paralog B)
- MYO6 (myosin VI)
- RNASE1 (ribonuclease A family member 1, pancreatic)
- SMAD3 (SMAD family member 3)
- RPL31 (ribosomal protein L31)
- MAP4 (microtubule associated protein 4)
- RPL37A (ribosomal protein L37a)
- EIF2AK2 (eukaryotic translation initiation factor 2 alpha kinase 2)
- TMTC2 (transmembrane O-mannosyltransferase targeting cadherins 2)
- NPM1 (nucleophosmin 1)
- GPRC5A (G protein-coupled receptor class C group 5 member A)
- NR3C1 (nuclear receptor subfamily 3 group C member 1)
- ROCK1 (Rho associated coiled-coil containing protein kinase 1)
- P4HB (prolyl 4-hydroxylase subunit beta)
- RPS6 (ribosomal protein S6)
- LPP (LIM domain containing preferred translocation partner in lipoma)
- RPS27A (ribosomal protein S27a)
- ROBO2 (roundabout guidance receptor 2)
- MAP4K4 (mitogen-activated protein kinase kinase kinase kinase 4)
- NAMPT (nicotinamide phosphoribosyltransferase)
- PGK1 (phosphoglycerate kinase 1)
- LIMS1 (LIM zinc finger domain containing 1)
- RAB7A (RAB7A, member RAS oncogene family)
- HSP90AA1 (heat shock protein 90 alpha family class A member 1)
- SRPK2 (SRSF protein kinase 2)
- ARHGEF12 (Rho guanine nucleotide exchange factor 12)
- TTC3 (tetratricopeptide repeat domain 3)
- DLG1 (discs large MAGUK scaffold protein 1)
- RAB10 (RAB10, member RAS oncogene family)
- RNF213 (ring finger protein 213)
- ADAM9 (ADAM metallopeptidase domain 9)
- OXR1 (oxidation resistance 1)
- TPT1 (tumor protein, translationally-controlled 1)
- GPHN (gephyrin)
- NFIA (nuclear factor I A)
- COL6A1 (collagen type VI alpha 1 chain)
- FLNB (filamin B)
- SLTM (SAFB like transcription modulator)
- MYH9 (myosin heavy chain 9)
- ACTG1 (actin gamma 1)
- ROBO1 (roundabout guidance receptor 1)
- SPAG9 (sperm associated antigen 9)
- TXNRD1 (thioredoxin reductase 1)
- CNOT4 (CCR4-NOT transcription complex subunit 4)
- LRRFIP1 (LRR binding FLII interacting protein 1)
- RUNX1 (RUNX family transcription factor 1)
- COG5 (component of oligomeric golgi complex 5)
- OSMR (oncostatin M receptor)
- TPI1 (triosephosphate isomerase 1)
- PLCB1 (phospholipase C beta 1)
- MAML2 (mastermind like transcriptional coactivator 2)
- SND1 (staphylococcal nuclease and tudor domain containing 1)
- CALM1 (calmodulin 1)
- MYO10 (myosin X)
- TJP1 (tight junction protein 1)
- HNRNPH1 (heterogeneous nuclear ribonucleoprotein H1)
- YAP1 (Yes1 associated transcriptional regulator)
- PPP3CA (protein phosphatase 3 catalytic subunit alpha)
- MED13L (mediator complex subunit 13L)
- ZSWIM6 (zinc finger SWIM-type containing 6)
- MYCBP2 (MYC binding protein 2)
- ZNF609 (zinc finger protein 609)
- MYOF (myoferlin)
- WAC (WW domain containing adaptor with coiled-coil)
- REV3L (REV3 like, DNA directed polymerase zeta catalytic subunit)
- ARID4B (AT-rich interaction domain 4B)
- IGF2 (insulin like growth factor 2)
- HNRNPC (heterogeneous nuclear ribonucleoprotein C)
- P4HA1 (prolyl 4-hydroxylase subunit alpha 1)
- HNRNPA2B1 (heterogeneous nuclear ribonucleoprotein A2/B1)
- MMAB (metabolism of cobalamin associated B)
- PKM (pyruvate kinase M1/2)
- POLR2A (RNA polymerase II subunit A)
- PICALM (phosphatidylinositol binding clathrin assembly protein)
- KDM3A (lysine demethylase 3A)
- PPFIBP1 (PPFIB scaffold protein 1)
